# Abiraterone acetate_A498

Organism: Homo sapiens
Source: Harmonizome dataset Tahoe Therapeutics Tahoe 100M Perturbation Atlas
Set type: drug perturbation
Association: gene-drug perturbation associations by differential expression of gene following drug perturbation
Measurement: gene expression by RNA-seq

Abiraterone acetate perturbation in A498 cell line (Tahoe Therapeutics)

Increased expression (100):
FTH1, ZCCHC7, LOC112694756, ARRDC3, TRIO, RTN4, COL4A2, EIF4H, RPS4X, MYH9, SF3B1, PLEC, IRS2, AKAP9, SRRM2, GOLGA4, PTPRJ, BIRC6, OPTN, ATP13A3, ANKRD11, EEF2, UBA6, SPTBN1, RUNX2,
KLF7, AKR1B1, ADAM10, GDF15, DLG1, CSF1, COG5, AVL9, ZMIZ1, TNRC6A, RIC1, FLNA, PLK2, PRRC2C, GIGYF2, TPM3, CLTC, RNF220, SBF2, SDHA, SET, PPP1R15B, GNA12, CRIM1, ARFGEF2,
KTN1, GFPT1, HPCAL1, PIK3C2A, STOM, KMT2C, MINDY2, KIRREL1, RPL3, PTBP3, RPL37, RNASE1, UACA, P3H2, RPL35, RNF216, HDLBP, SND1, RPL7, EIF4G1, VPS53, CALR, PALS2, SPAG9, CHST11,
NEDD4, TNKS, AGAP1, RPL36, TNIP1, UPF2, RARS1, SLC6A6, SNX13, UBR4, NUDCD3, RPL18, MMAB, CMSS1, FAR1, SEPTIN9, ANKRD33B, TSC22D2, NBAS, DAPK1, EIF3B, NAV2, ATXN10, AP2M1, HELZ

Decreased expression (100):
ASPH, GAPDH, CXCL8, TXNRD1, NAMPT, VIM, CD44, CP, HSPA5, CA12, PLOD2, SCD, PDE4D, TPT1, TSHZ2, HSP90B1, HLA-B, SPARC, PTMA, KYNU, SLC7A11, UBC, RPS24, PARP14, APOL1,
RIGI, MAP1B, TFPI, MDM2, TPM4, FUS, EXT1, YWHAZ, HSPB1, JUN, TPM1, DNAJA1, HSP90AA1, S100A10, RAI14, IFIT3, UGDH, CALM2, CHCHD2, ARL6IP1, IFIT2, EHBP1, ALCAM, MX1, ZSWIM6,
ATF3, GPRC5A, IFIH1, HSPH1, EIF2AK2, ABL2, INTS6, ACSL4, IFI16, ICAM1, CLMP, SP100, OSMR, FAM107B, RND3, DGKI, EGR1, CXCL2, RHEB, XAF1, LOC102724023, HNRNPK, TFPI2, DCBLD2, NUCKS1,
CUX1, MARCKS, GCLM, HNRNPU, IER3, GLIS3, IL6, TMEM263, SAMD9, RPL7A, TM4SF1, EPSTI1, PKM, CAVIN1, CDCP1, ASH1L, HNRNPA2B1, RPS15, PPIB, ATP1B1, TGM2, BRIP1, ANXA1, SERPINE2, MKLN1
